CRCGN014_HEPG2_24H:A14
Homo sapiens, Harmonizome dataset Carcinogenome Chemical Perturbation Carcinogenicity Signatures

phthalic anhydride 39.8 um perturbation at 24 h in HEPG2 (Carcinogenome)

Set type: small molecule perturbation
Association: gene-small molecule perturbation associations by differential expression of gene following small molecule perturbation
Measurement: gene expression by L1000 assay

Increased expression (29):
JADE2, CCNF, CHN1, GSTZ1, ABCC5, RPP38, CIAO3, CXCR4, SQOR, UBQLN2, NUDT9, STAP2, MYLK, MICALL1, STIMATE, INPP4B, PPARG, ABHD6, IDE, DYNLT3, NOSIP, MAP7, RXYLT1, DYRK3, CRYBG1,
CHMP6, EIF2B4, SRC, MAST2

Decreased expression (38):
HSD17B11 LDHD HERPUD1 PCNA MRPS2 GNAS DNAJA3 TIMM9 RGS2 UGDH CCDC86 GTPBP8 PPP2R3C CCNB1 CNDP2 RAP1A ST6GALNAC2 TLE1 ZDHHC6 CDKN1B ITFG1 WDR11 IARS2 PRELID3A NGFR
TIMELESS MPC2 AIRIM MAP4K3 ARMCX1 ATP6V0C ITGB1BP1 TARBP1 LILRA3 OXA1L LRRC32 MKRN3 MPC1
